PAX2 (DataSet_01_72)
Homo sapiens, KnockTF

Method: differential expression after knockdown or knockout of a transcription factor or cofactor; direction is not given

Most changed genes, in the source's order (500):
XKR4, GREM1, PROK2, G0S2, TNFRSF11B, OSR1, TMEM45A, PLPP4, SALL1, SLC34A2, MAL2, IL6, LYPD1, ALDH1A1, WFDC1, PLCL1, SULF2, ATP10D, PCOLCE2, PLAGL1, NCKAP5, IRS4, COL1A1, SLC16A6, STEAP1,
SPNS2, AJM1, NNMT, MAL, MATN3, KISS1R, FXYD6, STC2, SYTL2, HS3ST3A1, HAVCR1, FABP2, TM4SF18, FAM110C, IGFBP4, ENO2, TGFBI, EPAS1, CTTNBP2, HS6ST2, KITLG, NDRG1, MMP7, CLTRN, ADAMTS3,
TAFA2, KMO, PTGER2, RASSF6, GPNMB, TCF15, GDA, FGB, IL2, MORN3, EEF1A2, CPVL, HK2, FSIP2, HTRA1, IRX1, BEAN1, ITGB8, SRSF12, WNT5A, DIPK1A, RGS4, IGFBP2, HMOX1, CDC42EP3,
NR1H4, ARFGEF3, NEBL, TRIM58, MTTP, CALHM6, FZD10, SIRPA, CXXC5, PLOD2, ADGRD2, AGBL2, MALL, CCL2, SECTM1, ST3GAL5, SERTAD2, CYP27C1, PRSS23, C3, PPP1R14A, AREG, CXCR4, GPRC5A, RBPMS2,
CRISPLD2, RHPN2, CTNNA2, SLC16A9, COBLL1, SUN3, FOXF2, CRLF1, MAP1B, PDK1, PDZK1IP1, WIF1, HHAT, FXYD2, DNAH5, RHOBTB3, EYS, SCIN, SHISA3, INHBA, RBP7, KRT222, CYS1, PTS, ICAM4,
STEAP2, UBE2E2, BNIP3, TPD52L1, FRMD6, MIR34A, RASGRP1, PKDCC, MAP3K1, VWA5B1, NFE2L3, FGFR1, DUSP13B, RNF182, JAKMIP1, TNFSF15, SLCO4A1, ABCA1, HYMAI, CA2, NET1, DCLK3, MEIS2, CGA, MGLL,
CRISP3, DUSP4, CT62, SERPINI1, CCR6, SLITRK5, DCBLD1, PADI2, CAVIN1, RND3, NOG, TNF, ANKRD37, SIDT1, DUSP3, ANKRD1, SPINT2, MEOX1, TM4SF1, N4BP3, MEST, BIRC3, PSTPIP2, COL5A1, HOTAIR,
SYNGR3, APOF, GLIS1, SULT1E1, SLC26A2, HSBP1, KYNU, ISL2, ROR1, HBEGF, HOXC10, ITGB3, NOXO1, NID2, SDC2, CES4A, CHST11, NEK5, UPK1B, KIF24, AMPD3, AHR, MS4A14, SOD2, COL7A1,
BRSK1, MVP, PTPN14, ADM, NCALD, CAMK1D, NKAIN4, VLDLR, IL1R1, TACC1, SLC47A1, IRX4, EMP3, NRTN, EIF4EBP1, HMCN1, F2RL1, HOXC6, ADGRG1, CD74, HS3ST3B1, TSPAN12, HOXA1, CHCHD10, PDCD4,
COL8A1, EGFEM1P, RFPL3S, SPAG1, SLC44A3, NFKB2, OSR2, PTPRO, LAMA1, CLDN10, STK32B, MSX1, IGF1R, JDP2, HLA-DMB, DHCR24, MAMDC2, GADD45G, IGFN1, DCLK1, ADAM19, PEG3-AS1, ACTL7B, C1orf162, PIK3R3,
TMEM192, ADAMTS10, LEMD1, UGT1A1, H4C5, FBP1, FBN3, ANXA3, SLC45A3, ITPRID2, LYPD5, TRIM2, PLS1, ARNT2, NRG3, UAP1L1, CLDN23, HRAS, TCF24, DLG1, ALOX15, KLHL21, RHOB, PAX2, FBXL7,
FBN1, COX7A1, EIF4E3, ITPK1-AS1, C8A, CORO2B, MAFF, RAB31, IL19, CD9, EFHB, PLEKHA2, VAT1L, H2BC13, RAB3A, PSPN, HS3ST4, BIRC7, CDKN1C, GDF15, HLA-DPB2, CDKN2AIP, HES7, CCDC86, LMO1,
TIGD6, DUOXA2, TGFBR3, CNTN6, MEFV, SRXN1, INSIG2, MACROD2, TECRL, EPCAM, DLG4, ADAMTS1, GBE1, CCDC38, FAM162A, ENDOG, SLC17A3, LOC1720, ZNF646, PCSK5, GPR27, VRTN, TGS1, FOXC2, KRT19,
GLYATL1, ALPK3, PTPRN2, SIX1, PUS7, SLC4A10, ZNF528, FAM9C, WDR91, PPIF, COL16A1, H2AC6, GABARAPL1, PAQR9, ZNF366, MYO18A, PTPRZ1, CADM1, FYN, EDIL3, ADGRE5, CYREN, TXNRD1, ZCWPW2, NECAB1,
STC1, CLK2, SLC6A18, ARHGAP18, SERPINA1, PRKAA2, HOXA7, IMPDH1, ELOA2, CCDC83, KCNG2, LINGO2, SCO2, SSC5D, PLIN2, SNRPN, ENC1, CBR1, C3orf36, DDX18, WNT16, TNFRSF14, ARSI, GALNT1, NR3C1,
CD27, RANGAP1, TM4SF4, CRIP1, PCDH9, SMIM43, RAC2, MIP, CFAP70, DDX41, CELF2, ZNF556, YBX2, AK5, PYY2, EPHB6, MLPH, FADS3, CFAP300, SIPA1L2, RNF144A, MYC, BMAL1, FAM107B, AOC3,
SNHG10, FKBP7, JUNB, LOC284648, OLIG1, SLC38A2, SMYD1, EFCAB5, SDHAF3, BMP3, SLC7A5, SLC16A2, PRDX1, ISL1, LOC285740, MMRN1, FGF10, HAPLN2, PDCL2, SFRP1, CCDC9B, ABCB6, ANKRD2, GTF2IRD2B, JSRP1,
FAHD1, SSR3, WIPI1, TC2N, POLR3E, POLR2H, OTOR, SEMA3B, CLUL1, EGR1, SNAPC2, FSCN1, APOL1, HSPB6, SOCS6, FOXE1, TECTB, NRP1, LPCAT2, TPSG1, TEX13B, PALLD, AOPEP, PDSS1, AMOT,
KCNA7, SYTL1, SFT2D3, P4HA1, TNC, ANPEP, NOP53, FAM124B, IL5, KRT81, ZNF90, SPMIP5, COL6A1, HOXA3, ZNF750, PPP2R5B, CHGA, HLA-J, SUSD1, TLL2, KCNN2, UGT2B15, EPPK1, BEX2, ACSL1,
RAB9A, TUBB2A, PTPRS, CES1P1, NPTX1, PLA2G7, PMFBP1, TCTN2, HGD, TCF7L2, CARMIL3, KLHL5, SCT, ZNF600, GRPEL1, XIRP2, NTS, RHBG, LEPR, C8orf44, NEXN, GOLGA8A, GATA3, PALM3, LCA5
